Organism: Homo sapiens
Source: Harmonizome dataset LINCS L1000 CMAP CRISPR Knockout Consensus Signatures
Set type: gene perturbation
Association: gene-gene associations by differential expression of gene A following perturbation of gene B
Measurement: gene expression by L1000 assay

Increased expression (250):
SSBP2, ACKR3, TMEM45A, GAS1, FABP4, CRABP2, FIS1, XIC, GREM1, C5AR1, CTSK, CEACAM5, ASPN, F3, CXCL12, GUSBP3, S100A9, CD14, HOXC6, AEBP1, LY6D, PRDX2, TFAP2C, TMEM176B, PITX1,
CD40, SOX11, SERPINB4, DCN, FBLN2, FCGR2A, SMC1A, SERPINF1, SLC43A3, SERPINB3, NPIPB3, HLA-DQA1, GABRE, KRT15, ADH1B, SERPINB9, LEF1, GAL, SPRR1A, COL10A1, ALB, PXDN, MNDA, CHST15, SELENBP1,
XPO7, SPRR1B, LCP1, SCGB2A2, MYH10, KRT23, RPL10, BHLHE41, PLBD1, PAN2, COLEC12, FGL2, SPON2, CYB5R2, NCF2, PCOLCE, MME, PDHX, VCAN, SFRP1, COL14A1, CSRP2, MCOLN1, PDGFRL, THBS2,
MFAP2, SERPINA5, FBP1, LAMA4, IFI16, S100A8, PPL, MMP11, NID1, PBX1, GLT8D2, ECM2, HEATR1, ECHDC2, MAGEA12, ITGBL1, SYNM, MAPK13, CSAD, STEAP3, APIP, NID2, CALML3, CEACAM6, PRRG4,
RHCG, EFEMP1, NCOA3, TUBB2B, OLFML1, EGR2, RET, LEPROT, STK38, ZNF721, PIP, HLA-DPA1, MEOX2, C3, EIF5A, PHLDA1, TWIST1, ISLR, MIA, PER3, SPRR3, CAVIN3, PRR11, SLC15A3, C1R,
HSPA6, TMEM255A, FZD2, TCF4, AUTS2, LYPD3, ST6GAL1, TIMP3, DSG3, PILRB, UBXN7, RGCC, SPRR2B, SGCE, SHOX2, ANO1, SLPI, MAFB, ESR1, ASPM, RBM5, F2R, STON1, MPDZ, CSTA,
MFAP5, FCN1, SLC12A2, COXFA4L2, ANKS1A, RNF130, COL15A1, WNT5A, GRP, PTK2, FCER1A, TMEM204, LRRC15, SIX1, LHFPL6, ROBO1, L1CAM, A2M, SFRP4, ZNF160, COL6A1, CXCL14, TRIM29, IFRD2, COX7A1,
RTN2, GPC4, TNS1, FGFBP1, THBS4, HOXB2, PKD1P1, MFAP4, BCL6, HMGN3, COL16A1, SYNE2, SRSF1, PTGIS, DSC2, NES, KRT13, RARRES2, MSR1, SRSF4, ITIH3, PPT2, PLTP, SELENOP, MAGEA3,
EFNA5, SERPING1, SLC7A7, PILRA, NIBAN1, PBX3, LGALS13, DPYSL3, S100A12, BEX4, GANAB, MAGEA1, ZHX2, THBS1, CCN5, RASA4, AHNAK2, BPHL, TPBG, CA2, ZNF652, RAB11FIP1, RUNX1T1, POR, ADCY9,
CILP, DHRS3, HLA-DRA, PRKACA, SDC2, COG7, CYP1B1, HLA-DRB1, SERPINA3, OAZ1, KLK13, CD53, COL6A2, CLEC7A, SYNGR3, GTF2H2B, KLHDC2, SYNE3, AOPEP, CCL4, RGS5, TPM2, ZNF232, MAT2A, TFF1

Decreased expression (249):
SPRED2, DKK1, RPS4Y1, EIF1AY, SNAP25, WIF1, GJA1, HS2ST1, CHAC1, DDAH1, CD320, KDM5D, MGAM, PTP4A1, MICAL2, AKR7A2, QDPR, NRCAM, RGS4, CCK, MBOAT7, IFI6, CYTH1, PAK1, PNMA2,
GADD45A, PDE4D, ENC1, ATP8A1, GALNT1, AKAP7, EMX2, BDNF, PENK, VSNL1, GRIA2, NEDD9, AKR1C3, TIMM22, CTNNA2, SLC4A4, GFAP, ID1, PDP1, NPY, ANXA4, GABRA1, ACSL5, EPHA4, TARP,
CEMIP, TPSAB1, H2BC12, UGT2A3, TENT5A, ATP2B1, SMURF2, FLRT3, ALCAM, LTF, AOC1, TSPAN4, LGALS3, CCND1, CRYM, EFR3A, ACSL4, SST, DDX3Y, SPOCK1, CCL20, KCNJ16, BASP1, CLCA1, NECTIN3,
SLC3A1, MAP7, THAP12, SPINK2, CHST2, SCG5, MT1G, PRSS3, NNMT, CDH17, SMS, CTH, MT1M, SERPINI1, SPARCL1, MALL, SLC12A5, TSPAN7, SLC17A7, PBLD, NXT2, IFIT5, MXRA7, AQP4, HPCAL1,
FUCA1, GABRA2, NAV3, SRGN, AAMDC, ALG8, ODC1, ISG15, IPO13, NEFM, PLPP1, EPS8, SPINK1, CDH18, IPCEF1, PCP4, MYT1L, CYBRD1, NT5E, HDDC2, GGT1, CHKB, MMP1, ARL8B, H2BC5,
HDAC9, G3BP2, GPM6A, ASRGL1, SPATA20, CALB1, SATB2, RRAS2, LGR5, MT3, MT1H, SLC15A2, PMM1, NME4, GLUD1, PTPRM, PTK2B, MRPL12, SLC26A3, DMBT1, STXBP6, PAQR3, ABCC4, IFI35, PFKP,
FABP7, TPST2, GALC, AKAP8, NBL1, GPA33, C1GALT1, HSD17B12, ABCC3, CUX2, RAB6A, GSTO1, RAMP1, GNA11, CXADR, SLC20A1, DYNC1I1, TM4SF1, MIOS, ANKRD28, CADM1, SI, SLC1A1, TYMS, MEP1A,
DIRAS3, C1orf115, PLA1A, SSX2IP, PLCB1, TMEM158, MT1F, DNMBP, TUBB4A, POSTN, DACH1, PARM1, PPP3CA, CYTL1, FEZ2, NPR3, ADAM9, LGALS2, KCNMA1, SFTPA2, GOLIM4, CXCL2, ARSJ, BAMBI, FAS,
CTSG, CHMP3, FOLR1, SOCS6, PHACTR2, PTPRR, STAT4, DCBLD2, KRT20, POLR2L, FABP1, AGPAT5, PGC, CRYL1, SHQ1, S100A6, SLC7A11, JAG1, TAF10, DIRAS2, LGALS1, GABRA5, CCND2, ABHD14A, NFU1,
HPRT1, MT1HL1, NPC2, H2AC8, TIMM9, RCHY1, GPN1, ST3GAL5, SNX6, PIP5K1B, SFTPB, ARF3, NETO2, SEH1L, NRGN, SLC14A1, SMYD3, TM4SF20, PREPL, ACE2, PPP3R1, CDC42EP3, GABRB1, AFTPH

Gene list: MS4A14
membrane spanning 4-domains A14 (NCBI Entrez Gene Database, 84689)
Link: https://ncbi.nlm.nih.gov/gene/84689
